# CPC010 VCAP 24H-BRD-K53932786-10.0

Organism: Homo sapiens
Source: Enrichr library LINCS L1000 Chem Pert
Set type: genes differentially expressed after treatment with a drug or compound
Resource: https://clue.io/

Up-regulated or higher (53):
- ADCY2 (adenylate cyclase 2)
- ANKRA2 (ankyrin repeat family A member 2)
- APOF (apolipoprotein F)
- ATXN2L (ataxin 2 like)
- BEX4 (brain expressed X-linked 4)
- BMP1 (bone morphogenetic protein 1)
- BOP1 (BOP1 ribosomal biogenesis factor)
- CAPZB (capping actin protein of muscle Z-line subunit beta)
- CARD8 (caspase recruitment domain family member 8)
- CAT (catalase)
- CCDC6 (coiled-coil domain containing 6)
- CDC25B (cell division cycle 25B)
- CDV3 (CDV3 homolog)
- CERS4 (ceramide synthase 4)
- CNPPD1 (cyclin Pas1/PHO80 domain containing 1)
- CTNNA1 (catenin alpha 1)
- DTNA (dystrobrevin alpha)
- DYNC1LI1 (dynein cytoplasmic 1 light intermediate chain 1)
- EHD2 (EH domain containing 2)
- EIF3B (eukaryotic translation initiation factor 3 subunit B)
- ENTPD4 (ectonucleoside triphosphate diphosphohydrolase 4)
- EPS15 (epidermal growth factor receptor pathway substrate 15)
- ERC2-IT1 (ERC2 intronic transcript 1)
- FDFT1 (farnesyl-diphosphate farnesyltransferase 1)
- FOXC2 (forkhead box C2)
- GULP1 (GULP PTB domain containing engulfment adaptor 1)
- HADHA (hydroxyacyl-CoA dehydrogenase trifunctional multienzyme complex subunit alpha)
- HAVCR1 (hepatitis A virus cellular receptor 1)
- HMGA2 (high mobility group AT-hook 2)
- HNRNPA3 (heterogeneous nuclear ribonucleoprotein A3)
- HOXB8 (homeobox B8)
- HSPH1 (heat shock protein family H (Hsp110) member 1)
- IDUA (alpha-L-iduronidase)
- IGHM (immunoglobulin heavy constant mu)
- INTS9 (integrator complex subunit 9)
- JMJD7 (jumonji domain containing 7)
- LAMA1 (laminin subunit alpha 1)
- LYRM1 (LYR motif containing 1)
- MVB12B (multivesicular body subunit 12B)
- NOP14-AS1 (NOP14 antisense RNA 1)
- NPY (neuropeptide Y)
- NUDT9 (nudix hydrolase 9)
- OR10J1 (olfactory receptor family 10 subfamily J member 1)
- P4HTM (prolyl 4-hydroxylase, transmembrane)
- PAFAH1B3 (platelet activating factor acetylhydrolase 1b catalytic subunit 3)
- PKP3 (plakophilin 3)
- PPP2R5A (protein phosphatase 2 regulatory subunit B'alpha)
- PTPN1 (protein tyrosine phosphatase non-receptor type 1)
- PTPN21 (protein tyrosine phosphatase non-receptor type 21)
- RAB11B (RAB11B, member RAS oncogene family)
- RAB31 (RAB31, member RAS oncogene family)
- SOX11 (SRY-box transcription factor 11)
- TBC1D9 (TBC1 domain family member 9)

Down-regulated or lower (91):
- ACLY (ATP citrate lyase)
- ACSL5 (acyl-CoA synthetase long chain family member 5)
- ADCK2 (aarF domain containing kinase 2)
- ADCY2 (adenylate cyclase 2)
- AGRN (agrin)
- AKAP13 (A-kinase anchoring protein 13)
- AKT1 (AKT serine/threonine kinase 1)
- AKTIP (AKT interacting protein)
- ALB (albumin)
- AMOT (angiomotin)
- AMZ2 (archaelysin family metallopeptidase 2)
- APC2 (APC regulator of Wnt signaling pathway 2)
- APOE (apolipoprotein E)
- ARAP2 (ArfGAP with RhoGAP domain, ankyrin repeat and PH domain 2)
- ARID5A (AT-rich interaction domain 5A)
- ASGR2 (asialoglycoprotein receptor 2)
- ASTE1 (asteroid structure-specific endonuclease 1)
- ATP2A3 (ATPase sarcoplasmic/endoplasmic reticulum Ca2+ transporting 3)
- ATP2C1 (ATPase secretory pathway Ca2+ transporting 1)
- ATP5PF (ATP synthase peripheral stalk subunit F6)
- ATP6V0E1 (ATPase H+ transporting V0 subunit e1)
- BBLN (bublin coiled coil protein)
- BEND5 (BEN domain containing 5)
- CAPN2 (calpain 2)
- CBFA2T2 (CBFA2/RUNX1 partner transcriptional co-repressor 2)
- CD24 (CD24 molecule)
- CD93 (CD93 molecule)
- CDC14B (cell division cycle 14B)
- CDC42EP1 (CDC42 effector protein 1)
- CDK1 (cyclin dependent kinase 1)
- CDKN2D (cyclin dependent kinase inhibitor 2D)
- CENPN (centromere protein N)
- CEP350 (centrosomal protein 350)
- CHCHD7 (coiled-coil-helix-coiled-coil-helix domain containing 7)
- CHD3 (chromodomain helicase DNA binding protein 3)
- CIZ1 (CDKN1A interacting zinc finger protein 1)
- CLTA (clathrin light chain A)
- COPB2 (coat protein complex I subunit beta 2)
- CPNE6 (copine 6)
- CTRB2 (chymotrypsinogen B2)
- DBP (D-box binding PAR bZIP transcription factor)
- DLGAP1 (DLG associated protein 1)
- DNAJC9 (DnaJ heat shock protein family (Hsp40) member C9)
- DSG2 (desmoglein 2)
- DSN1 (DSN1 component of MIS12 kinetochore complex)
- EFCAB14 (EF-hand calcium binding domain 14)
- EIF2B3 (eukaryotic translation initiation factor 2B subunit gamma)
- ENPP1 (ectonucleotide pyrophosphatase/phosphodiesterase 1)
- EPAS1 (endothelial PAS domain protein 1)
- ETS2 (ETS proto-oncogene 2, transcription factor)
- FBP2 (fructose-bisphosphatase 2)
- FTSJ1 (FtsJ RNA 2'-O-methyltransferase 1)
- GFAP (glial fibrillary acidic protein)
- GID8 (GID complex subunit 8 homolog)
- GNA11 (G protein subunit alpha 11)
- GPAA1 (glycosylphosphatidylinositol anchor attachment 1)
- GRB14 (growth factor receptor bound protein 14)
- GYG2 (glycogenin 2)
- HAO2 (hydroxyacid oxidase 2)
- HCRTR2 (hypocretin receptor 2)
- HLA-DRA (major histocompatibility complex, class II, DR alpha)
- HMBS (hydroxymethylbilane synthase)
- ID2 (inhibitor of DNA binding 2)
- IGSF3 (immunoglobulin superfamily member 3)
- JADE2 (jade family PHD finger 2)
- KLF3-AS1 (KLF3 antisense RNA 1)
- LRP3 (LDL receptor related protein 3)
- MAPKAPK5-AS1 (MAPKAPK5 antisense RNA 1)
- MBNL1 (muscleblind like splicing regulator 1)
- MIIP (migration and invasion inhibitory protein)
- NAXD (NAD(P)HX dehydratase)
- NPM1 (nucleophosmin 1)
- NPM3 (nucleophosmin/nucleoplasmin 3)
- NRCAM (neuronal cell adhesion molecule)
- NRG1 (neuregulin 1)
- OLFML2B (olfactomedin like 2B)
- OSER1 (oxidative stress responsive serine rich 1)
- OXCT1 (3-oxoacid CoA-transferase 1)
- RPA2 (replication protein A2)
- SGF29 (SAGA complex associated factor 29)
- SMNDC1 (survival motor neuron domain containing 1)
- SNHG20 (small nucleolar RNA host gene 20)
- SPTAN1 (spectrin alpha, non-erythrocytic 1)
- ST7 (suppression of tumorigenicity 7)
- STX4 (syntaxin 4)
- SUGCT (succinyl-CoA:glutarate-CoA transferase)
- TARBP1 (tRNA guanosine 2 -O-methyltransferase TARBP1)
- TENT4A (terminal nucleotidyltransferase 4A)
- UBE3C (ubiquitin protein ligase E3C)
- UGDH (UDP-glucose 6-dehydrogenase)
- YME1L1 (YME1 like 1 ATPase)
